Organism: Rattus norvegicus
Source: Enrichr library Disease Perturbations from GEO
Set type: genes differentially expressed in disease samples or models against controls
Resource: http://www.ncbi.nlm.nih.gov/geo/

Up-regulated or higher (358):
Mlst8, Trim32, Ap1b1, Eef1a1, Ctsb, Apoc1, Arhgap39, Gstp1, Aldh1a7, Eif3d, Sult5a1, Kiaa0930, Rab5b, Tnk2, Dnm1, Tf, Mllt10, Dpp3, Plec, Becn1, Cnn3, Slc25a4, Eaf1, Bnip3l, Fhip2a,
Xpo7, Rpl12l2, Vps4a, Mbp, Mylk2, Ywhab, Alpl, Myrf, Capns1, Rpl35, Slc4a4, Reep2, Psme1, Mcrip1, Nmt1, Fcgrt, Il13, Phgdh, Grip2, Clu, Ctrc, Padi2, Dynlrb1, B2m, Stx1b,
Qdpr, Mapk8ip2, Pik3cd, Stk10, Or13p4, Celsr2, Rpl12, Cyth2, Rpl7a, Myl9, Rps14, Rpl18a, Cpsf4, Gstm2, Rpl17-ps1, Dad1, Cyp2a1, Ctxn1, Ldhb, Rps3a, Ccng1, Pkm, Rpl5, Crip2, Aqp4,
Tcn2, Olfm1, Faim2, Csrp1, Apod, Ercc1, Rps12, Unc5b, Ssr3, Rpl11, Gls, Psmd4, Grina, Tmed10, Rpl27, Adissp, Rpl31, Cyp4f6, Ube2g2, Map1lc3b, Slc25a3, Picalm, Ngfr, Gabarap, Nphp1,
Rpl27a, Ylpm1, Aatk, Rps10, Hadha, Olr1469, RT1-Cl, Rpl17, RT1-Da, Aldoa, Eif2b2, Kcnh3, RT1-CE12, Arfgap2, Cdc37, Nat2, C7h22orf23, Dkc1, Tuba1a, Pip5k1c, Clcn3, Dock9, Matk, mt-Nd4, Rpsa,
Bin1, Kcna1, Txn2, Rps9, Arpc4, Hbbl1, Pigl, Stxbp1, Slc4a3, RT1-A2, Gabbr1, Ntsr2, Tmem47, Rt1-ec2, Rabac1, Tom1l2, Sod1, Nr1d1, Litaf, LOC687048, S100a1, Nsfl1c, Rasa2, Gns, Hbb-b1,
Tcea2, Fn3k, Lep, Serinc3, Atp5mc2, Tp53, Tmem255b, Nucb1, Itm2b, Hspb1, Cd63, Id3, Serping1, Ino80e, Helz, Cluh, Begain, Rps11, Pmepa1, Hnrnpa3, Ehmt2, Trappc1, Fez1, Grik5, Syp,
Aldh6a1, LOC100363434, Fabp6, Flot1, Cyfip2, Flot2, Rpl26, Mycbp2, Taf6, Mt2, Gsta1, Rab11fip5, Hsp90ab1, Rnf130, A2m, Sparcl1, Syn1, Tef, Cd82, Fau, Ptov1, RT1-CE16, Rpl8, Raf1, Aph1a,
Nek7, Rpl41, Abcd3, Ndrg2, Schip1, Gsk3a, Tagln3, Gcm1, Camkk1, Btg1, Phldb1, Tnfsf13, Ezr, Zfp106, Anapc5, Rpl23, Rpl29, Mdh2, Fev, Galm, Paics, Papss1, Psme4, Use1, Ctss,
Anxa6, Sdc4, Sirt2, Grn, Fis1, Phb2, Ucp2, Tnks2, Rpl10, Fbxo2, Ftl1, Or8g20b, Myh9, Ca2, Got1, Pea15, Rps18, Fxyd1, Ddr1, Cd59b, Ube2j2, Pttg1ip, Tmem101, Pdyn, Atp9b,
Tmem205, Rplp0, LOC100362110, Cyp7b1, Cxxc5, Mgst2, Gnb1, Atp6v1d, OLR1696, Gnai2, Natd1, Pygb, Napa, Mt3, Drd3, Rps5, Ctsd, Clta, Rpl24, G6pd, Itih3, Pacs1, Rps2, Zfp580, Rps15,
Arfgap1, Chn1, Huwe1, Rpl22, Vps29, Cdipt, Tmsb10, Mapt, Mobp, Hyal2, Apoe, Crtap, mt-Cytb, Stmn1, Ckb, Atp4a, Cox8a, Ppt1, Cntnap1, Mrfap1, Cstb, Cd151, Aldh2, Plp1, Pllp,
Rnf112, Taldo1, Rps3, Copz1, Ctbp1, Prkar1b, Gna15, Gstm1, Ppp1r21, Rps29, Cox4i2, C1qb, Unc50, Cox4i1, Ubxn1, Rpl19, Cd81, Vim, Mfge8, Rps17, Kat5, Lrch4, RT1-T24-4, Rab11fip3, Kif3c,
Smim12, Snn, Rps6, Cnp, Chrng, Rps25, Scn1b, Spop, Eif2b4, Nptx1, Gfap, Rpl15, Glul, Tuba1b, Ugt1a-ps1, Vps52, Ptms, Maob, Bag6, Sh2b1, Pdap1, Mt1a, Nfyc, Ptgds, Cuta,
Rara, RGD1562409, Dync1h1, Pcbp4, Arc, Cbfb, Opcml, Snrnp70

Down-regulated or lower (242):
Actb, Actg1, Adgrl1, Akr1a1, Aldoc, Alkbh7, Ap2m1, Ap2s1, Apba2, Apex1, Apoa4, App, Arf1, Atp1a3, Atp1b1, Atp5f1a, Atp5f1b, Atp5f1c, Atp5f1d, Atp5f1e, Atp5pd, Atp5pf, Atp5po, Atp6v0c, Atp6v1a,
Atp6v1b2, Atp6v1c1, Bcat1, Bsg, Cadps, Calb1, Calm1, Calm2, Calm3, Camk2n1, Camk2n2, Camkv, Camlg, Canx, Cap2, Cck, Ccnd2, Cdc42, Chga, Cipc, Cox5b, Cox6a1, Cox7a2, Cox7a2l, Coxfa4,
Cpe, Cplx2, Crp, Csnk1g2, Cspg5, Cst3, Cttn, Cyc1, Cycs, Dbi, Ddn, Ddx3x, Dlgap3, Dnaja2, Dpf1, Dusp6, Dynll1, Eef1a2, Eif4a2, Elob, Eno1, Eno2, Epn1, Fabp5, Fhl2,
Fkbp1a, Fth1, Gabra5, Gabrb1, Gad1, Gapdh, Gda, Gdi1, Gdi2, Gnas, Gng7, Gria1, Gria2, Gstk1, Gsto1, H3f3b, Hbe2, Hibadh, Higd2a, Hmgcs1, HNRNPA3-PS1, Hpca, Hsd11b1, Hsp90aa1, Hspa8,
Hspa9, Hspd1, Hspe1, Hsph1, Ifitm10, Kctd13, Klf9, LOC100361879, Rps24l7, Rpl19l4, LOC257642, C19h19orf53, LOC361942, LOC501503, Ndufs6, Scd3, Map1b, Map1lc3a, Mapk8ip1, Matr3, Mdh1, Mgst3, Mif, Mpc1, mt-Atp6,
mt-Co1, mt-Co2, mt-Co3, mt-Nd1, mt-Nd2, mt-Nd5, Myl6b, Myo5b, Ndrg3, Ndrg4, Ndufa3, Ndufa5, Ndufa6, Ndufa8, Ndufab1, Ndufb2, Ndufb3, Ndufb4, Ndufb9, Ndufs5, Ndufv2, Nefl, Nefm, Nell2, Neurod2,
Nnat, Npepps, Nptn, Nsf, Oaz1, Pabpc4, Pcp4, Pde2a, Pdia3, Pex6, Pfn1, Pgam1, Pgk1, Pgrmc1, Pin1, Pja2, Pomp, Ppia, Ppp1r9b, Ppp2r1a, Ppp2r2b, Ppp3ca, Ppp3cb, Prkaca, Prnp,
Psmb2, Psmb4, Psmb5, Psmc1, Ptk2b, Ptma, Ptprj, Rab1b, Rab3a, Rab7a, Rgcc, Rgs14, Rhbdl1, Rpl28, Rpl37, Rpn1, Rps16, Rps23, Rps8, Rtn1, Scg3, Scg5, Selenow, Serinc1, Serpine2,
Slc12a5, Slc1a3, Slc25a5, Slc3a1, Snca, Spire1, Spock2, Sptan1, Stard3, Stip1, Stk25, Sub1, Sv2b, Tcf4, Tecr, Thy1, Timm17a, Tmsb4x, Tnfrsf11b, Tomm20, Tpi1, Tpt1, Tspan3, Tuba1c, Tubb5,
Uba52, Ubb, Ubc, Ube2a, Ubqln1, Uchl1, Uqcr11, Uqcrc2, Uqcrfs1, Vdac1, Vps45, Xylt2, Ywhae, Ywhag, Ywhah, Ywhaq, Ywhaz

Set: Anxiety Disorder C0003469 rat GSE932 sample 111
Study: GSE932
